# PDGFBB-BT20

Organism: Homo sapiens
Source: Enrichr library LINCS L1000 Ligand Perturbations
Set type: genes differentially expressed after treatment with a ligand
Resource: https://clue.io/

Up-regulated or higher (151):
TFPI2 ODC1 IGLV1-40 TPSB2 MUC2 SKAP2 PRUNE2 ASPN FGFR1 LRRC17 GPM6B PCSK1 BMP2 HEATR1 TCIM CXCL12 COL6A1 PCOLCE TFF1 MAP7 CD24 SFTPA2 SPP1 ELF5 COL10A1
QDPR CRISPLD2 MAPK1IP1L GATAD2A TRIM29 LAMA4 PGGHG AEBP1 CRYAB SULF1 CHST2 HLA-DPA1 SFRP4 NEBL ITGBL1 STC1 TARP CLDN3 CGA TRD ALDOB YBX3 SGK1 THY1 AOC1
SLC39A6 SEMA5A TUBB2B CLU ID4 PDGFD BGN FERMT2 CD59 CD52 SLC5A3 LXN KCNJ15 RNF167 MLPH XPO7 IGF2BP3 NAV2 CDH1 CORO1A GSN KLK11 TMEM131L FHL1 FKBP10
CPS1 GNAS NFATC1 INHBA HOOK2 DPYSL3 CFLAR GREM1 MXRA5 PCDH9 KCNJ16 TNC AHNAK2 ZNF91 LCK PLS3 NNMT FSD1 TMEM176B WFDC1 NR3C1 ZNF134 ID1 INSM1 RFC5
RAB27A ZNF551 RCAN1 ZSCAN18 SPARC FAP ANGPTL2 TPSAB1 PDZK1IP1 OGDHL AGR2 IGHM RRAGD EPB41L3 MAP3K5 XIST SLC6A14 TIMP2 IGFBP5 POSTN CDC50B TRIP6 TNFAIP6 VTCN1 TTC39A
ZNF264 ADIRF EDN3 KLHDC10 CRABP1 BEX3 TIMP3 NEFL RFTN1 FSTL1 TBL1X CXCL14 FUS LIF NEAT1 HEY1 RRP12 HOXA5 CXCL1 AQP1 TRAC COMP NCK1 IVNS1ABP WWTR1
CLC

Down-regulated or lower (164):
MAPKAPK2, CEP57, ITPR1, H2BC5, LGR5, CSTA, ERBIN, TMT1A, LAPTM4B, CHMP5, BTK, LYPLA1, ETV1, ME1, CTSS, C7, SLC1A4, ERGIC3, RIN2, GPX2, CALML4, HEPH, VAV3, IQGAP2, ANXA2,
NELL2, LOC100129361, TBC1D9, CAMK2N1, APOC1, GALC, UQCR11, UQCC1, H2BC12L, CXCL11, RTN1, ADH1B, CYP1B1, MARCHF1, NIPBL, AGTR1, UCP2, BST2, IQGAP1, MAGEA12, SLC12A2, PIR, CASP8, YAP1, BCAT1,
CAPN2, CD46, TPGS2, ANXA3, EMP3, EBAG9, CRYZ, COL4A5, PSPH, HSPA1A, PIK3R1, MEST, HAPLN1, EIF1AX, PIGP, SCD, PLCB1, MTSS1, SUB1, RGL1, PLPPR1, EDN1, FCHSD2, SGMS1, ARHGEF3,
SHB, MAGEA6, CPNE1, SSX2IP, SMS, PLD3, LHX2, MAP3K8, IDI1, H2BC12, MYOF, UGT2B28, PTN, ITM2A, MRPL48, CD69, BAG3, H1-2, RNASE4, FBXO21, AOX1, MEIS2, FUCA1, GNE, IFI27,
HBB, PEG3, HERC5, COG7, DYNLRB1, ADI1, FLRT2, QPRT, H2AC25, APOBEC3G, PSD3, AREG, PHLDA1, WWP1, SCML1, BIRC3, IL6ST, SEMA3C, BLVRB, HIGD2A, DCTN3, ST18, WT1, SOAT1, PCTP,
ITGB3BP, CTSH, TMEM123, GAD1, SHTN1, NT5E, IFI44, TFRC, TNFSF10, SAMHD1, CST3, FMO5, LAGE3, NMU, MACROH2A1, DLK1, CXCL10, DCUN1D4, MICB, EFCAB11, GRB2, DEPTOR, CLGN, NSDHL, RBP1,
MAGEA3, RB1CC1, JUP, COQ8A, CETN2, GGH, MRTFB, RPS4Y1, CES1, PLSCR1, SCP2, GET1, ETNK1, NIPSNAP2
